Gene set: Nr4A1 Nr4A3 Restrict Ebpα GSE100990 1
Species: Mus musculus
Database: Enrichr library RNAseq Automatic GEO Signatures Mouse
Study: GSE100990
Set type: genes differentially expressed between conditions of a GEO RNA-seq study

Up-regulated or higher (250):
Actr2, Numb, Ptdss1, RP24-502D8.3, Pde10a, Pomt2, Nol11, Abitram, Aaas, Pigu, Mndal, Dpy19l3, Xrcc2, Vav2, Samd9l, Parpbp, Zbp1, Ppwd1, Ier5, Ifi27, Ly9, Csf1r, Cxcl10, 1600014C10Rik, Ifi213,
Rcc1, 1700025G04Rik, Dhx58, Zfp60, Psmd1, Slx4ip, Yrdc, Capza2, Rubcn, Gem, Amer1, Pask, Dtnb, Rhox8, Itga1, Plekhm3, Il12rb1, Ints8, Cd300c, Mtmr2, Dis3l2, Zfp324, Themis2, Aimp2, Qser1,
Oas1g, Timp1, Stat2, Llgl1, Socs5, Mx1, Ric8b, Il6, Lpcat3, Gtse1, Pofut2, Gbp6, Uqcrq, Gm12250, Tacc3, Stoml2, Ckap2l, Gzmb, Ficd, Cavin2, Trappc13, Drosha, Arfgef2, Pnma8c, Ifit1,
Lgals3bp, Wdr62, Carmil1, Tbc1d2, Plp2, Ccr7, Hadha, Parp12, Kdm4c, Foxm1, Gbp7, Btbd2, Spon1, Rtp4, Kcna4, Ly6e, Kif20a, Slfn9, Parp9, Rgn, Trafd1, Sdc3, Heph, Sntb1, Tek,
Ffar4, Ppbp, Mx2, Plk4, Casp8, G6pc3, Efemp1, Calm1, Adar, Hdac9, Ctss, Serpina3g, Cox10, Galnt10, Anxa2r1, Erbb3, Tmem35a, Mlkl, Oas2, Oas1a, Med1, Ifitm3, Adsl, Zfp787, Polm,
Scyl3, Ddx24, Usp18, Plcb1, Trpm6, Me1, Serpinb9, Fzd7, Ism1, Ifit3, Hspa4, Eml4, Adnp2, Pmfbp1, Irgm1, Racgap1, Sdhb, Ca13, Tspyl1, 9930012K11Rik, H2bc4, Zfp109, Rnf213, Apol9b, Enox2,
Zmat3, Prkcq, Bora, Cdkn1a, Hspa4l, Spry4, Cdipt, Tyw3, Cep295, Sfrp1, Aurkb, Zbed3, Tlr3, Cyp2b10, Atp6v0a2, Taf5, Sytl4, Sp100, Isy1, Shisa5, Lgals1, Arhgap19, Plk1, Irag1, Urgcp,
Ube2l6, Ifi47, Enpp4, Rsad2, Depdc5, Copg2, Pakap, Or51a43, Sec23ip, Col1a1, Tuba8, Oas3, Dglucy, Hmox1, Pmf1, Isg15, H1f0, Spp1, F2rl3, Phf11d, Gvin3, Aak1, Gm14057, Metrn, Slfn5,
Myo5a, Ifi204, Bst2, Rpl29, Spag5, Ric1, Gbp3, Efcab11, Rhoj, Spire2, Gabra2, Xaf1, Dagla, Oasl2, Ifit2, Bag5, Ascc3, Herc6, Gm5641, Fkbp1a, Cox18, Irf7, Ube3d, Pf4, Camsap2,
Tbc1d4, Serpine2, Zfp507, Ptpn9, Teddm1a, Cnr2, Mlst8, Kctd20, Apol9a, Ano6, Palld, Cmpk2, Usp22, Trim12c, Rigi, Ifi44, Jun, Lmnb1, Wnt2, Fez2, Zc3hav1, Inava, Fbxo31, Ifit3b, Nsl1

Down-regulated or lower (250):
1810055G02Rik, 2510009E07Rik, 5830417I10Rik, 6430548M08Rik, Abhd6, Acacb, Acad11, Agmo, Ago4, Ahcyl2, Ahnak, Aim2, Akap7, Akap8l, Alas2, Ap5z1, Apoc1, Aqp1, Arg2, Arhgap22, Arsa, Asap1, Asprv1, Atg2b, Atm,
Atp1b2, Atp7b, Atp8a1, Bbs1, Bltp3a, Blvrb, Bptf, Btnl7-ps, C3, C5ar1, Ca1, Cacfd1, Camk1d, Cbll1, Ccdc14, Ccdc163, Ccdc186, Cd46, Cdk14, Ceacam1, Cep152, Cep162, Cep89, Cfl2, Chad,
Chil3, Chp2, Chst13, Clock, Cnksr3, Cpe, Ctse, Cyth4, Dclk2, Ddhd1, Depdc1a, Dmtf1, Dpp7, Dvl1, Rho, Ear6, Eda, Eepd1, Eme1, Epb42, Epc2, Epha7, Ermap, Ern1, Ero1a,
Ero1b, Faap100, Fam117b, Fbxo32, Fcer1g, Fermt2, Fgf16, Fn1, Focad, Foxred2, Fpr1, Fry, Gab1, Gabra4, Garem1, Gdi1, Gdpd3, Gfod1, Ggcx, Glce, Gm14895, Gm28036, Gm8113, Gosr1, Gprc5b,
Hba-a1, Hba-a2, Hba-ps4, Hbb-bs, Hbq1b, Helz, Herc2, Hif3a, Hinfp, Hmg20a, Hus1, Iglc3, Il12a, Ints6l, Jak1, Jakmip1, Kctd21, Kif1b, Kif5a, Klf1, Klhl18, Klhl20, Klhl21, Klk1b22, Krr1,
Lcn2, Lcorl, Ldlrap1, Lime1, Lox, Lpin2, Ltf, Luzp1, Ly6g, Lztr1, Mamdc2, Mboat1, Mdc1, Med22, Mgll, Mindy2, Mlc1, Mmp8, Mroh2a, Mrtfa, Mtmr4, N4bp2, N4bp2l1, Neu3, Nfat5,
Ngp, Nphs2, Nudt7, Nynrin, Olfm4, Olig1, Or12d2, Otud1, Pank3, Pbx4, Pcsk1n, Pecr, Pgap3, Phf8, Phkb, Pi4ka, Pigt, Pigv, Pkd1l2, Plcg1, Plek2, Pnma6e, Podnl1, Pofut1, Polq,
Ppp1r3f, Prg2, Prkcd, Prkdc, Prss16, Ptpn4, Rad50, Rai1, Ranbp6, Rapgef4, Rgs11, Rhd, Rhot1, Rims2, Rit1, Rnd2, Rnf43, Runx2, Satb1, Sbf2, Scd2, Sec61a2, Sepsecs, Sh3tc2, Sirpb1c,
Slc25a37, Slc36a1, Slc4a1, Smo, Xdh, Sorl1, Sox6, Srl, Stk10, Stmn3, Strbp, Svip, Sycp2l, Syne2, Szt2, Tagln3, Tango2, Tbc1d5, Tdrkh, Thsd4, Tlcd4, Tmc3, Tmcc2, Tmtc1, Tmx3,
Tnfaip2, Tnks, Tnrc6c, Traf3, Trib2, Trim10, Trip13, Tsc22d1, Tspan33, Tspo2, Ttc28, Ugcg, Usp36, Utp23, Wdr93, Wfs1, Zbtb1, Zbtb34, Zfp120, Zfp2, Zfp267, Zfp607b, Zfp831, Zfyve26, Zgpat
